# RPS6KB1 knockdown 96h HEPG2

Organism: Homo sapiens
Source: Enrichr library L1000 Kinase and GPCR Perturbations
Set type: genes differentially expressed after knockdown, knockout, mutation or overexpression of the named gene
Resource: https://clue.io/

Up-regulated or higher (300):
CDKN2A-AS1, AKAP13, SP3P, NR2C1, WDR25, PIN1P1, PLA2G2E, CRNKL1, ZHX3, ANXA2P1, DNAH2, POLR3F, ZNF407, KLHDC4, AAK1, INTS15, PAFAH1B2, SH3TC2, PGM5, ITGB5, H4C6, FBXL18, NBAS, VN1R1, ALMS1,
GEMIN7, FSTL4, DIAPH2-AS1, TMC7, ORAI2, ZNF142, PGAM2, EIF5A2, GCGR, PAK6, AGRP, ACTR3, PCDHA6, TEX28, CYP2A7P1, LRRN2, ZNF235, USP34, TAOK2, ZBTB7A, CLUL1, BBS9, LMO1, AVPR1A, WNT11,
NR5A1, ZPR1P1, LARP4B, DLX6, MCF2L-AS1, CDH20, CYP2U1, STMN3, ANKRD2, FBXW10B, CCT8L2, ZNF484, KCNJ14, TRIM3, GDAP2, KBTBD2, ZNF132, RASA3, RBM10, RPLP1, XIAP, LOC100131298, NFIX, OR1E1, HERC2P3,
CFL1, PCDH12, NFKB2, CALM2, UTP25, AAMDC, MCFD2, ZBTB40, DOCK6, DLGAP1, CUL5, MGAT5, GDNF, IFNW1, ARID4B, PCDHGA9, PRAMEF12, CFAP43, ZNF324B, PRDM8, DSTYK, SSTR1, SPATA6L, CCDC33, SLC9D1,
LY6G6E, DPYSL4, THRA, HTR5A, SUN1, LRRC37BP1, LOC100129648, NR2C2, SP2, PHAF1, ADARB2, ADRA1A, NKX2-5, SPO11, CCT8, RLBP1, PANK4, GDF11, PCNX1, PCDHA2, PRKAG2, CDKL3, SLC5A7, LONRF3, MEAK7,
PRKN, PKD2L2, HYDIN, GATA2, AKIRIN2-AS1, CLN8, NECTIN1, GPR75, NPHP1, OTOF, ANKMY1, HOXA10, CD2BP2, ZNF668, KIF26B, GIGYF2, PPIA, CUL2, WBP4, TM2D1, P2RY4, LDLRAD4, CLDN16, URGCP, GRIA3,
ABCC9, NPY4R, CMA1, KIN, EPS15L1, OR10C1, PHKG1, MYH15, GSN-AS1, LOC100507164, PHLDB1, VDAC1, TPSG1, ADCYAP1R1, ERICH1, USP12, SYT13, WNT16, NFKBIE, VPS41, NOL10, WNT7A, PMS2P4, ATXN3, TRIM46,
KIDINS220, NRL, COL4A3, RPL32, OSBPL7, TAPT1, CASS4, KISS1, SYDE1, RSF1, SAGE1, FSHR, INO80D, C2CD2L, NEURL1, TECPR2, ZNF225, CDK5R2, CLDN11, MINDY3, GRK1, SNTB2, SLC9A7, DUSP21, NPAS3,
PRMT8, MKRN7P, PHF2, GJB3, CYTH1, HRC, KIR3DX1, CHRNB4, DTNB, MAPK8IP1, CHRNA4, LOC100130354, CEACAM4, DOCK5, SMURF1, MTA2, ROR2, ADPRH, NCAM1, OMP, ADRB1, SLC7A4, ITFG1, OR7E19P, TMEM212,
UBC, LPAL2, GPR45, PSG11, MTNR1A, TH, CSDC2, SLC6A7, MGAT4C, KRT19P2, OR10H2, RPS24, PDGFB, KRT75, MELTF, MYOD1, NPPA, CCDC40, NPAS2, IVD, RUNX2, EML3, FOXL1, LFNG, CHMP7,
PCDHB17P, CEP290, PRPF18, MNAT1, EDEM1, OR7E24, ALK, CDYL, SNW1, MAP2K5, H3-4, MCF2, TRMT44, IRGQ, CDKL1, CRYBA1, EXOSC7, KEAP1, TRAF3, DGKQ, USP22, HOXA3, SNX29, LIMS3, ATP9B,
GTPBP4, RAPSN, BTN2A3P, CPLANE2, SPOCK3, KCNJ8, MOCS3, ANKRD26, CYRIB, NEMF, UBE3A, ZFR, DNAJC8, CEP97, JPH2, DLGAP2, CCDC85B, FAM106A, PRKAR1A, ASIC3, KLHL20, ONECUT1, RORB, ACKR5, AKAP5

Down-regulated or lower (300):
ACP1, ACTG1, ACTL7B, ADAM7, ADAMTS7, ADCY10, ADM2, ADRA2B, AKAP17A, AKAP4, ALOX12B, ALOXE3, AMN, AMOT, AP3B1, APEX1, APOL5, ARL2BP, ASMT, ASS1, BLTP3B, BORCS6, BTN1A1, C13ORF41, C14ORF56,
C2orf72, C3orf36, CABP2, CACNG2, CACNG5, CADM4, CAPN11, CASZ1, CCDC9, CCIN, CCL16, CCNH, CEMP1, CENPO, CERS4, CGGBP1, CLIC4, CLSTN1, CMKLR1, CNNM1, COPA, COPB2, COPS3, CPLX2, CRACDL,
CRHR1, CRISP1, CRYBA4, CRYBB2, CT62, CTSD, CZIB, DDX28, DDX47, DEFB126, DGCR5, DIABLO, DMC1, DNAJC4, DOK4, DRD5, DRG2, E2F4, ECE2, EDDM3A, EDDM3B, EIF4EBP2, ELK4, EPB41L5, EPO,
ERI3, EWSR1, EXOG, FAM215A, FBXO24, FCGR1A, FGF3, FOXN1, FOXP3, FRAS1, FUT5, GABRR2, GADD45A, GFER, GFM1, GH2, GJA8, GLE1, GLP1R, GLRA1, GMEB1, GNL3LP1, GP1BB, GPATCH4, GPR32,
GPX5, GRIN2B, GRK2, GSK3A, GUCA1B, H2BC13, H4C1, HAP1, HCRTR2, HDAC6, HDGFL3, HESX1, HLA-DOA, HNF1A, HNF4A, HNRNPA3P1, HR44, HTR1D, HUWE1, IFNA10, IGH, IL9R, INTS7, IQSEC2, JAK3,
KCNA1, KCNA10, KCNC2, KHNYN, KIAA0509, KLF17P1, KLRA1P, KRT3, KXD1, LAMA1, LIG3, LIM2, LINC01587, LLPH, LMAN2, LOC100507630, LOC157562, LOC399904, LOC79999, LPCAT3, LRAT, LRRC14, LRRC41, MAGOHB, MAPK8IP3,
MAPKAPK5-AS1, MAPRE3, MIA2, MIIP, MIR600HG, MLL4, MMP17, MRPS14, MTMR3, MTMR8, MUC3A, MUC8, MYBBP1A, MYL10, NCAPH2, NCKIPSD, NDUFA9, NGDN, NIPSNAP1, NPRL2, NR2F6, NRBP1, NRSN2, NUP93, NYX,
OCEL1, OCLM, OR3A1, OR7A17, OR7C1, OSBP2, P2RX3, PAX3, PCDHGA11, PCNA, PCYT1B, PDIA2, PDX1, PDZD7, PFN1, PGK2, PHF7, PHKA2, PIGO, PIN4, PKD2L1, PKDREJ, PLAAT2, PLD2, POFUT2,
POLDIP3, POLR2C, POU3F1, POU3F4, PRDM11, PRDM9, PRIM2, PRKACG, PRO2012, PRUNE1, PRX, PSMC3IP, PSMG1, PSPN, PVT1, PWAR5, RAB40A, RAN, RFX3, RMND5B, RPAIN, RPL10, RPL18, RPL19, RPL3,
RPS14, RPS19, RPS27A, RPS3, RREB1, S100A5, SARDH, SCAND2P, SENP2, SETDB1, SFRP5, SHCBP1L, SHMT1, SIRT5, SLC13A3, SLC28A2, SLC35A1, SLC37A4, SLC5A12, SMG7-AS1, SNRPC, SOCS7, SPAG11A, SPAG8, SPATA31C2,
SPATA6, SPIN2A, SPTBN4, SSTR3, SULT4A1, SYCP1, TAAR3P, TAF6, TAF6L, TAS2R7, TEDC2, TEX15, THOC5, THTPA, TIMELESS, TINF2, TMED10, TMEM151B, TMEM238L, TNN, TNNI3K, TNP1, TOP3A, TOP3B, TOX4,
TP63, TREX1, TRGV5, TRMT9B, TRPM3, TTLL3, TTLL4, TUBGCP5, USP49, UTY, VAV2, VRTN, WFDC8, XPNPEP1, XYLB, YY2, ZFR2, ZIC4, ZIM2, ZNF384, ZNF510, ZNF79, ZNHIT3, ZSCAN32, ZSWIM1
